Organism: Homo sapiens
Source: Harmonizome dataset LINCS L1000 CMAP Signatures of Differentially Expressed Genes for Small Molecules
Set type: small molecule perturbation
Association: gene-small molecule associations by differential expression of gene following small molecule perturbation
Measurement: gene expression by L1000 assay

Increased expression (52):
- 1060P11.3
- ADIRF (adipogenesis regulatory factor)
- ALDH1A1 (aldehyde dehydrogenase 1 family member A1)
- ANPEP (alanyl aminopeptidase, membrane)
- AOPEP (aminopeptidase O (putative))
- APOA1 (apolipoprotein A1)
- CD40 (CD40 molecule)
- CD93 (CD93 molecule)
- CDH1 (cadherin 1)
- CHI3L1 (chitinase 3 like 1)
- CSTA (cystatin A)
- CX3CL1 (C-X3-C motif chemokine ligand 1)
- EMX2 (empty spiracles homeobox 2)
- ENPP2 (ectonucleotide pyrophosphatase/phosphodiesterase 2)
- EPAS1 (endothelial PAS domain protein 1)
- ESM1 (endothelial cell specific molecule 1)
- FABP6 (fatty acid binding protein 6)
- FGFR3 (fibroblast growth factor receptor 3)
- FZD5 (frizzled class receptor 5)
- GNG11 (G protein subunit gamma 11)
- GRB7 (growth factor receptor bound protein 7)
- IGFBP2 (insulin like growth factor binding protein 2)
- ITGA6 (integrin subunit alpha 6)
- ITGB1 (integrin subunit beta 1)
- LGR4 (leucine rich repeat containing G protein-coupled receptor 4)
- LOC100505650
- LPAR6 (lysophosphatidic acid receptor 6)
- MT1M (metallothionein 1M)
- MUC4 (mucin 4, cell surface associated)
- MYOF (myoferlin)
- NLRP2 (NLR family pyrin domain containing 2)
- NR4A1 (nuclear receptor subfamily 4 group A member 1)
- OLFM4 (olfactomedin 4)
- PDK4 (pyruvate dehydrogenase kinase 4)
- PITPNC1 (phosphatidylinositol transfer protein cytoplasmic 1)
- PLCB1 (phospholipase C beta 1)
- PLEKHM1 (pleckstrin homology and RUN domain containing M1)
- PLPP3 (phospholipid phosphatase 3)
- PON3 (paraoxonase 3)
- PPP1R3C (protein phosphatase 1 regulatory subunit 3C)
- PRUNE2 (prune homolog 2 with BCH domain)
- PTPRO (protein tyrosine phosphatase receptor type O)
- RASL12 (RAS like family 12)
- RGCC (regulator of cell cycle)
- RNASE4 (ribonuclease A family member 4)
- SCNN1A (sodium channel epithelial 1 subunit alpha)
- SELENBP1 (selenium binding protein 1)
- SOX17 (SRY-box transcription factor 17)
- TACSTD2 (tumor associated calcium signal transducer 2)
- TGFBR2 (transforming growth factor beta receptor 2)
- THBS1 (thrombospondin 1)
- VEGFA (vascular endothelial growth factor A)

Decreased expression (44):
ACD, AMIGO2, ASPN, ATP6V1D, BASP1, CCL18, CDKN1C, CILP, COL10A1, CPVL, CTSK, CXCL14, CXCL8, DACT1, DBI, DCN, DHCR7, DNAJC12, F13A1, GAS1, GFPT2, GOLM1, GSTM3, HOMER1, HOXC6,
HSPA8, IRF7, KDELR3, MAFB, MS4A4A, MYO6, NPY1R, PI3, RAD51C, REEP5, S100A2, S100A7, SERPINE2, SIM2, SNHG32, SOX4, TFAP2A, TMEM45A, TXNDC9

Gene list: BRD-A08709697_Heliotrine_A375_24.0_h_10.0_um
